# CPC013 MCF7 24H-BRD-K48950795-10.0

Organism: Homo sapiens
Source: Enrichr library LINCS L1000 Chem Pert
Set type: genes differentially expressed after treatment with a drug or compound
Resource: https://clue.io/

Up-regulated or higher (129):
AASS, ABCC3, ABCC5, ABCF2, ADAR, ADARB1, ADCYAP1, ADH5, AGRN, AHCYL2, AHR, AKIRIN2-AS1, AKR1A1, ANGPT2, ANKMY1, AOX1, AP1S1, APEH, APOE, ARHGAP11A, ARHGAP19, ARHGAP22, ARID1A, ARID4B, ATN1,
ATP6V0E1, ATXN2L, AURKA, BRD3OS, CACYBP, CAPN1, CAPRIN1, CARD10, CCDC144A, CCL17, CCNA2, CD40, CDC42EP4, CEP85, CFH, CLEC16A, CLN8, CNDP2, COPS8, COX5A, CXCR6, CYP1A2, CYP2E1, DBP, DDX31,
DHRS12, DICER1, DKK3, DPM2, DSG2, DTNA, DYNC1LI2, ECH1, EI24, EMC8, EPS8, EXOG, FBXO24, FERMT2, FOXN3, FSHB, GHR, GPRASP3, GSDME, GTPBP8, HAVCR1, HIC2, HLA-F-AS1, HMGXB4, HSPB3,
ICAM3, ID4, IFT122, IGF1R, IL16, IL17RB, INF2, ING1, INVS, IQGAP1, ITGB3, KCNA3, LAMP2, LDB1, LIG3, LIMCH1, MAP2K2, MEIS3P1, MT1G, MTMR7, NBR1, NCR3, NR2F6, NTRK2, OGFRL1,
PECR, PKP3, PLS1, PMM2, POGLUT2, PPIL2, PPP2R5B, PRPF18, PRR14, PRR5, PTK2B, PTPN12, RAB14, RANBP9, RBM6, RNF34, RPAIN, SHC1, SNHG20, SNX6, SPAG7, ST3GAL6, SYTL2, TCP11L1, TRIM2,
UGT8, ULK2, ZWILCH, ZWINT

Down-regulated or lower (74):
- DDX19A (DEAD-box helicase 19A)
- CLSTN1 (calsyntenin 1)
- FERMT2 (FERM domain containing kindlin 2)
- COL6A1 (collagen type VI alpha 1 chain)
- TIMM17B (translocase of inner mitochondrial membrane 17B)
- CROCC (ciliary rootlet coiled-coil, rootletin)
- FTCD (formimidoyltransferase cyclodeaminase)
- TUBB6 (tubulin beta 6 class V)
- ALAD (aminolevulinate dehydratase)
- HGFAC (HGF activator)
- DAXX (death domain associated protein)
- GUCY1A2 (guanylate cyclase 1 soluble subunit alpha 2)
- ATP2A3 (ATPase sarcoplasmic/endoplasmic reticulum Ca2+ transporting 3)
- TNIP1 (TNFAIP3 interacting protein 1)
- TPD52L2 (TPD52 like 2)
- IARS2 (isoleucyl-tRNA synthetase 2, mitochondrial)
- AMH (anti-Mullerian hormone)
- ANXA2 (annexin A2)
- RAB11B (RAB11B, member RAS oncogene family)
- BRCA2 (BRCA2 DNA repair associated)
- COASY (Coenzyme A synthase)
- TGFBR2 (transforming growth factor beta receptor 2)
- PIP4K2B (phosphatidylinositol-5-phosphate 4-kinase type 2 beta)
- ARL1 (ARF like GTPase 1)
- CNTNAP1 (contactin associated protein 1)
- RPS6 (ribosomal protein S6)
- COA1 (cytochrome c oxidase assembly factor 1)
- OXA1L (OXA1L mitochondrial inner membrane insertase)
- UBE3C (ubiquitin protein ligase E3C)
- DEGS1 (delta 4-desaturase, sphingolipid 1)
- C8orf44 (chromosome 8 putative open reading frame 44)
- SHB (SH2 domain containing adaptor protein B)
- RAB27A (RAB27A, member RAS oncogene family)
- ADAM3A (ADAM metallopeptidase domain 3A (pseudogene))
- ASGR2 (asialoglycoprotein receptor 2)
- LAGE3 (L antigen family member 3)
- IFNA2 (interferon alpha 2)
- ANXA5 (annexin A5)
- ASGR1 (asialoglycoprotein receptor 1)
- FGFR2 (fibroblast growth factor receptor 2)
- JMJD6 (jumonji domain containing 6, arginine demethylase and lysine hydroxylase)
- C2CD2 (C2 calcium dependent domain containing 2)
- EFCAB14 (EF-hand calcium binding domain 14)
- BAD (BCL2 associated agonist of cell death)
- MNAT1 (MNAT1 component of CDK activating kinase)
- EED (embryonic ectoderm development)
- APOC4 (apolipoprotein C4)
- STAT5B (signal transducer and activator of transcription 5B)
- GFI1B (growth factor independent 1B transcriptional repressor)
- PCM1 (pericentriolar material 1)
- FKBP4 (FKBP prolyl isomerase 4)
- GABRG2 (gamma-aminobutyric acid type A receptor subunit gamma2)
- MRPL19 (mitochondrial ribosomal protein L19)
- CDHR5 (cadherin related family member 5)
- DDOST (dolichyl-diphosphooligosaccharide--protein glycosyltransferase non-catalytic subunit)
- C6orf62 (chromosome 6 open reading frame 62)
- CASP3 (caspase 3)
- ADAM5 (ADAM metallopeptidase domain 5 (pseudogene))
- ATN1 (atrophin 1)
- SLC25A46 (solute carrier family 25 member 46)
- CCHCR1 (coiled-coil alpha-helical rod protein 1)
- BCL6 (BCL6 transcription repressor)
- ZC2HC1C (zinc finger C2HC-type containing 1C)
- HRH3 (histamine receptor H3)
- DOK2 (docking protein 2)
- DUSP4 (dual specificity phosphatase 4)
- ADGRE3 (adhesion G protein-coupled receptor E3)
- CDC14A (cell division cycle 14A)
- DNAJC4 (DnaJ heat shock protein family (Hsp40) member C4)
- AMD1 (adenosylmethionine decarboxylase 1)
- ANKRD36BP2 (ankyrin repeat domain 36B pseudogene 2)
- GGTLC2 (gamma-glutamyltransferase light chain 2)
- CNOT4 (CCR4-NOT transcription complex subunit 4)
- DPP6 (dipeptidyl peptidase like 6)
